Organism: Homo sapiens
Source: Harmonizome dataset GEO Signatures of Differentially Expressed Genes for Kinase Perturbations
Set type: kinase perturbation
Association: gene-kinase associations by differential expression of gene following perturbation of kinase
Measurement: gene expression by microarray

Increased expression (300):
WNT7B, SLC43A2, MAP3K1, LIMS1, B4GALNT1, IL11RA, NPHP4, RPL30, PSMC2, TMEM106A, ATOH8, ZNF7, IRAK4, ARHGEF15, RBM14, NHERF2, CCT5, SLC25A12, ALKBH4, ENTPD7, RPLP2, SORBS3, SESTD1, UBL3, CIBAR1,
NAF1, SAMD8, NAA11, ZNF800, NAXD, TRAF1, LSM7, LIMD1, TAMALIN, RPL27, RPL38, HNRNPK, SNAP23, SF3A3, GIMAP1-GIMAP5, AHCY, AXIN2, CCDC12, API5, PLA2G7, LHFPL6, COL8A1, WWC1, SELENOK, APLP1,
ARMC8, WBP11, RPS28, WRNIP1, RINL, CKB, INO80E, ARMC1, CTSE, DENND2A, B4GALT4, JAK1, USP43, ZNF428, GLIPR1, LRRC41, RPS7, MORF4L1, CTDSP1, RBBP7, GOLGA3, LIG3, UBXN1, CD300A, TM9SF2,
WIPF1, MED10, PFDN2, HDGFL2, SUMO2, CHAMP1, EP400, PSMG4, NCF2, NACA, ZNF598, OCIAD1, RPLP0, GNA15, GGT7, CWC15, MAD2L2, SUPT16H, TRPV4, KIAA1549, FOXJ2, HAX1, LILRB3, NEK9, KREMEN1,
MEGF6, CHCHD1, LMNB1, C1QB, PRKCSH, EDC4, RPS8, ALG1, RAPGEF4, CASK, FCER1G, FAU, PIAS2, NRXN2, IL4, STAR, CLEC4C, NTN1, SLC16A11, OSBPL7, SEL1L, TOR1B, NINJ1, HOXB7, NIBAN1,
CLDN3, UTP23, TYMS, GATA6, APOE, RPS6KA1, ZSCAN22, MAPKAPK3, SARNP, TFCP2L1, MPEG1, NSMCE4A, GPKOW, RPL13, C2CD3, PIN4, NCEH1, RIN1, ARHGAP25, NCOA1, OAS1, BICD1, STK26, MAFB, VOPP1,
CUL5, YIPF3, ERI1, MFHAS1, NAV1, WASF2, WNT11, DNAJC10, UNC50, ITM2C, TRPM2, RPS23, TASP1, MARVELD2, C18orf54, GPRC5A, SYNJ2BP, LTAP1, ATF7, CD2AP, ARSA, NDST2, MED21, USP6NL, CIAO2A,
SSU72, IKZF5, ALOX5AP, ACVRL1, OVCA2, DAGLB, TMEM128, ZFHX4, FREY1, SEPHS2, GDAP1L1, MED1, CPSF2, GARNL3, TOMM7, ERP29, RPL35, C1orf198, AGPAT4, PAIP1, PTPN13, SS18, GATA2, RELT, G2E3,
ARL5B, RPS18, ISYNA1, ANXA3, C3, PGLYRP1, STARD3NL, CCDC92, SOAT1, DOK3, CEP170B, WAS, TYROBP, PSMC3IP, RPL12, ANKRD33B, MPG, KCNN4, ACSL1, DNAAF2, EXOC3, DHRS9, CTDNEP1, MOCS3, ARL4C,
FAM53A, ANXA7, AASDHPPT, TCIRG1, LYRM4, ASH2L, UBA2, LARP7, WTIP, BLVRB, DCUN1D1, CHIC1, PRPF3, SERPINB8, CSF2RA, HMGCS1, RBM15B, HSF1, CAMTA1, FAM32A, TMEM106B, RACK1, ZFP37, RPRD2, PIGA,
PNRC2, FUT4, TUBB2B, ANKRD49, RBMS3, ABHD15, PLEKHO1, CREBZF, TRNAU1AP, GNAI3, ZNF830, EML2, CEP295NL, TCEAL9, C1orf21, OSTM1, PTHLH, NCKAP1L, CDH1, WDR25, MAPK12, FOXC1, HINT1, RASGEF1A, SLC29A2,
FBXL16, HCK, LSR, AP1S3, CHERP, RPL7A, PIP4K2A, APP, TPD52L2, GBP2, SNAPC4, MRPL21, OGFRL1, PEX3, SAMD1, PLEKHG2, COBL, CCDC127, ACTR2, DDX5, ASB15, UBE2Q1, TTI2, USP1, RAB7B

Decreased expression (300):
PIGL, FRA10AC1, CWC27, CPEB3, DROSHA, OGFOD2, HDAC6, ZDHHC4, OSBPL2, SSNA1, SMPD2, GPR108, ABCC5, SLC25A23, SMURF1, PTDSS1, CD99L2, MARCHF8, ZMAT4, GRINA, ARHGAP27, CDC37, SCAP, HNF1A, BORCS7,
ZDHHC16, MED25, ABHD16A, TPRKB, PPM1A, NOA1, MED14, GLE1, NAA10, RNF113A, PLCD3, MAPKAPK5, POLR2I, MAN2C1, DDRGK1, USP40, SFN, ZDHHC7, BCKDHB, AHCYL2, TMEM129, DAND5, DUSP12, RIMKLA, PALS1,
MLST8, MKRN1, AKIP1, C14orf119, LAPTM4A, HIBCH, LMO1, EIF2D, RTRAF, DIPK1A, MRRF, CEP78, CACNA2D1, STX8, RXYLT1, FBXL4, ESS2, TXNL4B, CSTF1, SGCE, FAAP24, CHRD, LAMA4, GTF3C3, CDO1,
SLC38A7, WDR11, PPP6C, UBXN6, PCYT2, ZFAND2B, AP3B1, PABPN1, CSNK1D, LURAP1L, TULP3, TMEM234, DOLPP1, PGRMC1, ITFG1, FAM3A, TCF25, NCSTN, UCHL5, PYCR3, DGKD, DCAF8, DCTN2, MIER2, URM1,
SLC26A6, CCDC57, RAMAC, GMDS, TRMT9B, TMEM192, ELOA, RNF13, ZNF354B, PHF7, SRRD, BNIP3L, SEPTIN5, RALGAPA1, CDK20, MTNAP1, RNF123, POLDIP2, MED23, RAD51D, CLDN12, DDX59, IFT52, TMEM185A, GNB1L,
TRIM44, CDC123, EIF2AK3, NELL1, RIC8A, WDR41, KAT2A, SUDS3, ZNF436, ATP5MF, ENSA, AKT1, RPP30, TBC1D22B, TRIM26, KIF3B, BBS10, KIAA0319L, MAP2K7, DHRS7B, WIPI2, ACP2, MUM1, CC2D1B, SLC9D1,
TLK2, IKZF4, ORC6, PCSK4, SBDS, MED31, TPRG1L, PRF1, PON3, BNIP5, TBC1D31, UBQLN4, IDH1, SHMT1, PTH1R, CHMP7, FAM178B, L3MBTL3, MRPL39, ZNF585A, MRPS15, MLH1, MAEA, MYBL2, VPS35L,
CDKN2C, TMEM259, ATP11C, CUL3, TEPSIN, UBAC2, HMCES, ERAL1, MARK4, FARS2, NUP155, TBC1D25, ZNF773, SNX15, AAMP, TMEM198, PAXX, LSM14A, CPQ, RABGGTA, OR4C11, MND1, COL28A1, MAPK14, DCTN6,
NGRN, PCBP4, AP3S2, DHX40, MAPK9, NDUFV3, CHFR, SUPT3H, DCAF5, ZBTB5, ACTR1B, POLR3C, WASHC1, FIZ1, MTMR3, NSUN4, MED30, NHEJ1, MAPK3, ST3GAL3, R3HDM4, ALDH2, WASHC5, PIH1D1, ASB1,
ATRNL1, PTDSS2, ANKRD46, USP30, RUBCN, DOCK7, OR6C2, FNDC11, EIF2B4, ADD1, SFT2D2, AMY2A, PSD3, RING1, CDYL2, STXBP2, RBCK1, COPS7A, THRA, HDAC3, CLK3, SPATA7, ERAP1, CC2D1A, DFFA,
PHTF2, DPT, VEGFB, SLC22A23, DNAAF10, NDRG3, FAAP20, ADI1, NUP188, CDKN2B, CAMK2D, TTC39C, TPTE2, PSMD5, TMX3, CBR4, CRELD1, DYNC2H1, PIN1, PAF1, CNTF, WDSUB1, WDR20, MRPS27, ANAPC5,
APOOL, TYSND1, TFAP2E, RBM6, MAT2B, DHRS4, MARK2, RPAP1, SETD5, PRKDC, OSGEP, NIPAL4, PEX11B, AUH, POFUT1, DPCD, MUC20, LRIG2, NIP7, MTMR14, MINDY3, SRR, PNRC1, USP19, ATF1

Gene list: AKT1_knockout_210_GSE39699
Study: GSE39699
Link: http://www.ncbi.nlm.nih.gov/geo/query/acc.cgi?acc=GSE39699
